Organism: Homo sapiens
Source: Enrichr library RummaGEO DrugPerturbations 2025
Set type: genes differentially expressed after treatment with a drug or compound
Resource: https://rummageo.com/

Up-regulated or higher (92):
- TIMM8B (translocase of inner mitochondrial membrane 8 homolog B)
- SLC39A6 (solute carrier family 39 member 6)
- NACA (nascent polypeptide associated complex subunit alpha)
- RPS6 (ribosomal protein S6)
- PODXL (podocalyxin like)
- PPP3CA (protein phosphatase 3 catalytic subunit alpha)
- NAA20 (N-alpha-acetyltransferase 20, NatB catalytic subunit)
- MYC (MYC proto-oncogene, bHLH transcription factor)
- TOP1 (DNA topoisomerase I)
- ASNS (asparagine synthetase (glutamine-hydrolyzing))
- CDKN2B (cyclin dependent kinase inhibitor 2B)
- MYPN (myopalladin)
- ELOA (elongin A)
- VOPP1 (VOPP1 WW domain binding protein)
- GANAB (glucosidase II alpha subunit)
- RPL12 (ribosomal protein L12)
- NOLC1 (nucleolar and coiled-body phosphoprotein 1)
- NONO (non-POU domain containing octamer binding)
- DCAF6 (DDB1 and CUL4 associated factor 6)
- AHSA1 (activator of HSP90 ATPase activity 1)
- ZC3H15 (zinc finger CCCH-type containing 15)
- RPS24 (ribosomal protein S24)
- ZNF587B (zinc finger protein 587B)
- RPL34 (ribosomal protein L34)
- ARIH2 (ariadne RBR E3 ubiquitin protein ligase 2)
- G3BP2 (G3BP stress granule assembly factor 2)
- CLK4 (CDC like kinase 4)
- KCTD20 (potassium channel tetramerization domain containing 20)
- B4GALT1 (beta-1,4-galactosyltransferase 1)
- PAPOLG (poly(A) polymerase gamma)
- TM4SF1 (transmembrane 4 L six family member 1)
- NSUN4 (NOP2/Sun RNA methyltransferase 4)
- TAF9 (TATA-box binding protein associated factor 9)
- RPL7 (ribosomal protein L7)
- MRPS10 (mitochondrial ribosomal protein S10)
- CTPS1 (CTP synthase 1)
- LOXL3 (lysyl oxidase like 3)
- AEBP2 (AE binding protein 2)
- PYGO2 (pygopus family PHD finger 2)
- CDK6 (cyclin dependent kinase 6)
- RPL5 (ribosomal protein L5)
- CDC20 (cell division cycle 20)
- SETD7 (SET domain containing 7, histone lysine methyltransferase)
- CYP1B1 (cytochrome P450 family 1 subfamily B member 1)
- EPAS1 (endothelial PAS domain protein 1)
- RPL3 (ribosomal protein L3)
- CD276 (CD276 molecule)
- RPL26 (ribosomal protein L26)
- RPL10A (ribosomal protein L10a)
- MED12 (mediator complex subunit 12)
- SAAL1 (serum amyloid A like 1)
- FHL2 (four and a half LIM domains 2)
- WDR36 (WD repeat domain 36)
- RPL7L1 (ribosomal protein L7 like 1)
- HS6ST2 (heparan sulfate 6-O-sulfotransferase 2)
- CDX1 (caudal type homeobox 1)
- WARS1 (tryptophanyl-tRNA synthetase 1)
- HAPSTR1 (HUWE1 associated protein modifying stress responses)
- DCTN4 (dynactin subunit 4)
- RPL19 (ribosomal protein L19)
- C9orf78 (chromosome 9 open reading frame 78)
- TMX2 (thioredoxin related transmembrane protein 2)
- CDV3 (CDV3 homolog)
- POLR1B (RNA polymerase I subunit B)
- SEH1L (SEH1 like nucleoporin)
- M6PR (mannose-6-phosphate receptor, cation dependent)
- ST13 (ST13 Hsp70 interacting protein)
- GEMIN6 (gem nuclear organelle associated protein 6)
- SLC25A3 (solute carrier family 25 member 3)
- TTC1 (tetratricopeptide repeat domain 1)
- ALG2 (ALG2 alpha-1,3/1,6-mannosyltransferase)
- GFPT1 (glutamine--fructose-6-phosphate transaminase 1)
- MAT2A (methionine adenosyltransferase 2A)
- SPMIP5 (sperm microtubule inner protein 5)
- CNBP (CCHC-type zinc finger nucleic acid binding protein)
- MUC4 (mucin 4, cell surface associated)
- DNAJC2 (DnaJ heat shock protein family (Hsp40) member C2)
- SRPRA (SRP receptor subunit alpha)
- SEPTIN6 (septin 6)
- TPM4 (tropomyosin 4)
- ANXA7 (annexin A7)
- CLMP (CXADR like cell adhesion molecule)
- MESD (mesoderm development LRP chaperone)
- C6orf58 (chromosome 6 open reading frame 58)
- DDI2 (DDI proteasomal shuttling factor 2)
- PNPT1 (polyribonucleotide nucleotidyltransferase 1)
- ISCA1 (iron-sulfur cluster assembly 1)
- PABPC4 (poly(A) binding protein cytoplasmic 4)
- ZSCAN32 (zinc finger and SCAN domain containing 32)
- HNRNPC (heterogeneous nuclear ribonucleoprotein C)
- ERLIN1 (ER lipid raft associated 1)
- POFUT1 (protein O-fucosyltransferase 1)

Down-regulated or lower (40):
SLC29A4, PPP1R3E, IGFBP3, FSTL4, ENO2, LY86, PPFIA4, COL15A1, RFWD3, PCSK9, C12orf71, ANXA8L1, LOXHD1, TNFRSF4, CYP4F8, C1QTNF12, VWA5A, ZMIZ1, MYL10, ROPN1B, GDPD5, SPINK5, TIMP2, CFHR2, TSHZ2,
TFDP1, GPRIN3, ABCC2, RABGEF1, TMCO5A, ZNF395, CDPF1, ADAM18, SPMIP9, SCD, NDRG1, CD9, P4HA2, STEAP3, SLC22A10

Gene set: GSE183113 2 V 0 SORAFENIB HUMAN
Study: GSE183113
